Mechanics Multilayer Instruct E15 GSE152486 1
Mus musculus, Enrichr library RNAseq Automatic GEO Signatures Mouse

Study: GSE152486
Set type: genes differentially expressed between conditions of a GEO RNA-seq study

Up-regulated or higher (250):
0610030E20Rik, Acp5, Adamts6, Aen, Aff4, Ahcyl2, Aldh1l2, Aldh4a1, Ano9, Ap1m2, Apcdd1, Arf6, Arhgef4, Ass1, Atp11b, Atp8b1, Barx2, BC003965, Bcl2l15, Bdh1, Bdp1, Btaf1, Btbd19, Ca12, Cachd1,
Cask, Ccdc7b, Ccnd2, Cdc42bpg, Cdc50b, Cdh1, Cdh7, Cdkl2, Cep170b, Chdh, Clcn3, Cldn1, Cluh, Cmah, Col27a1, Col7a1, Cpeb2, Cpne7, Cry1, Dcaf4, Ddi2, Ddx19b, Def6, Dgka, Dop1a,
Dpysl5, Dsg2, Dsg3, Dusp14, Dyrk3, Edar, Edaradd, Elmo3, Epha4, Ern1, Esrp1, Etv3, Ezr, F2rl1, Fabp5, Fam13a, Fam167a, Fam185a, Fem1a, Fhip1a, Fkbp5, Frmd6, Frrs1, Ftsj3, Fzd6,
Gan, Gls2, Glt1d1, Gm20775, Gm4204, Gm6206, Gna13, Gna15, Gnai1, Gpsm2, Gramd2a, Grhl3, Grip1, H2-T23, Hacd3, Hif1a, Hip1r, Hook2, Ide, Ifi202b, Ikbke, Il15ra, Il17rb, Il1rl2, Il6ra,
Irf6, Irx5, Irx6, Ivns1abp, Kcnh3, Kdf1, Kif21a, Kif5b, Klhl12, Lamc2, Lgr6, Limk2, Lipg, Llgl2, Lmx1b, Lpin1, Lrp4, Ltb4r2, Mafg, Mal2, Malt1, Maml3, Mapk13, Megf6, Mreg,
Mta2, Mtmr1, Mycbp2, Myo1e, Net1, Nipal2, Nom1, Nopchap1, Notch1, Nsun2, Odc1, Pak6, Papln, Pard3, Parp8, Pcf11, Pcyox1, Pde12, Pdgfc, Pdlim5, Pdpk1, Pfkfb2, Pisd-ps1, Pkp4, Plbd1,
Plch2, Plek2, Plekha5, Plekhb2, Plxnb1, Pnpo, Pogk, Polr1b, Polr3e, Polr3g, Ppfia3, Ppih, Ppip5k1, Ppp1r14c, Prcd, Prdm11, Prkar2a, Psrc1, Ptges, Ptpn3, Ptpre, Pus7, Pygl, Rab27a, Rab38,
Rab5if, Ralgapa1, Rangap1, Rasgef1b, Rcor1, Rgs12, Rnf144b, Rnf43, Rora, Rpap3, Rpl35, Rps15a, Rrp12, Sack1b, Sack1f, Satb1, Sdad1, Sdc1, Serpinb10, Serpinb8, Sertad4, Sgpp2, Sh3rf2, Shtn1, Slc16a10,
Slc16a6, Slc19a2, Slc25a37, Slc26a2, Slc38a4, Slc3a2, Slc7a11, Slc7a1, Slfn8, Smarca2, Smarcd2, Smg1, Sox15, Sox21, Spint1, Ssh2, Ssh3, St14, St6galnac2, Stard10, Stc2, Ston2, Stxbp2, Stxbp6, Susd1,
Tanc2, Tarm1, Tatdn2, Tbc1d8, Tfcp2l1, Tmcc3, Tmem238, Tnk1, Tns4, Trmt1, Tsr1, Tst, Ubxn2a, Usp25, Usp40, Usp46, Vill, Wee1, Wnt16, Xpot, Ydjc, Yrdc, Zfp871, Znrf2, Zpr1

Down-regulated or lower (250):
Chpf, Palm, Ushbp1, Olfml2b, Clec14a, Atp1a2, Stxbp1, Itga4, Armcx2, Hba-a2, Col4a2, Chst1, Jcad, Pdzrn3, Armcx4, Samd14, Sema3g, Klhl30, Pxn, Dcbld2, Mapk12, Soat1, Slitrk2, Tubb2b, Acadl,
Hhex, Wscd1, Gramd1b, Foxd3, Nckap5l, Tal1, Cd276, Prex1, Tpm1, Tspan13, Mcam, Akap12, Sorbs3, Kbtbd11, Col20a1, Anxa3, Sash1, Gimap8, Lats2, Afap1l2, Pcdh20, Stard13, Cadm3, She, Mtss2,
Plxnd1, Hba-a1, Ptx3, Ctxnd1, Ebf3, Fam43a, Megf10, Arhgap31, Pde8a, Plcl1, Syde1, Prnd, Aldh1a3, Lbh, Cd200, Kctd12, Limd2, Vsig2, Plxna4, Tspan4, Bcl6b, Sox18, Peg10, Afap1l1, Nr5a2,
Lasp1, Npr3, Prcp, Col4a1, Snx22, Lamc1, Cmtm3, Igsf11, Apln, Dpysl3, Cgnl1, Pdgfb, Rasip1, Vim, Gbx2, Scarf1, Exoc3l, Mest, Sox11, Maged1, Pcdh17, Arhgap18, Cd34, Coro2b, Slc35f1,
Tspan18, Kif26b, Sema6b, Pald1, Gna12, Sorbs2, Fbln2, Sox7, Tmsb10, Dll4, Dagla, Gap43, Fam107b, Foxo1, Nid2, Arhgef15, Npdc1, Hmox1, Fign, Kank3, Zfp804a, St3gal5, Nol4l, Cyyr1, Mgat3,
Piezo2, Plekho1, Hlx, Aif1l, Tmem255a, Ddah2, Podxl, Igfbp3, Camk2b, Lcp1, Col18a1, Nhsl2, Uchl1, Flot2, Rgs3, Fmnl3, Lpcat1, Foxf1, Ppp1r16b, Limch1, Lrrc8c, Cers2, Tead2, Mgll, Apold1,
Egfl7, Phactr1, Arhgap28, Arhgap29, Nr4a2, Sdc3, Tie1, Pkn1, Gdpd5, F2r, Rbpms, Nr2f2, Adamts5, Adamts1, S1pr1, Vwf, Itga5, Fads1, C130074G19Rik, Chn1, Cldn5, Vat1l, Pea15a, Csrp1, Arrb1, Myh10,
Adgrg6, Gask1b, Tns1, Plk2, Timp3, Vegfc, Sipa1, Nrros, Gimap6, Fam110d, Kif1a, Parva, Ldb2, Tgfbr2, Ahr, Hoxd4, Gldn, Prrg3, Prickle2, Tubb3, Pecam1, Lyn, Gdnf, Wdfy1, Arhgef40,
Rbpms2, Nes, Spata13, Dkk2, Specc1, Hoxd9, Myo1b, Pde2a, Pkdcc, Plekha4, Abcg2, Crmp1, Rassf2, Lama4, Unc5a, Thsd1, Pcbp4, Ccnd1, Uaca, Tlnrd1, Ripor1, Unc45b, Fscn1, Notch4, Gng11,
Phlda1, Fignl2, Nrep, Sh3bp5, Gfra1, Elk3, 4930503L19Rik, Cdh6, Sox5, Shank3, Kirrel1, Cep170, Sox10, Dact1, Dbn1, Cacna1h, Ptprm, Ptprj, Bcar1, Tbkbp1, Dock6, Rgs16, Shc2, Mmp15
